# ZDHHC11

Organism: Homo sapiens
Source: CM4AI KOLF21J CRISPRi Gene Perturbation Atlas, Harmonizome

Up-regulated genes (241):
ABHD12, ACER1, ACSM4, ACVR1C, ADCK1, ADCK2, ADORA2B, AKR1C8, ALKBH7, ANKRD28, ANKRD40CL, ARHGEF12, ARL17B, ASIC3, ASIC5, ASTL, ATP10B, BARX2, BHLHA9, BLNK, BMP5, BNIP5, C15orf62, C19orf67, C22orf31,
C6orf118, CACNG3, CALHM5, CAPS, CARF, CCNO, CCR5, CD2AP, CD8A, CEMP1, CEP170B, CFAP184, CFAP206, CFAP65, CFB, CFHR3, CHAMP1, CIB3, CIB4, CIMAP1B, CLDN16, CNOT9, COPS7A, COQ4, CORO6,
CRIPTO, CS, CSAD, CXCL1, CXCL13, CXorf65, DDC, DDX39A, DNAJC2, EIF4ENIF1, ELOB, EMCN, ENO1, EPHB3, EPO, ERAS, ERCC2, ERVW-1, ETV2, FANCC, FBXO17, FBXO39, FCGR3A, FCMR, FIGLA,
FOXP2, FPR1, GARIN1A, GAST, GBP5, GDF9, GFRAL, GIMAP4, GIMAP5, GNAT1, GOLGA8J, GPRC5A, GRK1, GUCY1A1, H2AC19, H4C14, HAMP, HEPN1, HFE, HLF, HNRNPA0, HNRNPUL1, HPX, HRG, HSD17B11,
HYAL1, IDI2, IFITM5, IL13RA2, INO80E, IRAG2, ITGAL, ITPKA, JAML, KCNE2, KCNN4, KCNS2, KCNT1, KHDC3L, KL, KLK11, KMT2E, LARP6, LOC124902436, LRCOL1, LRRC24, LRRC27, LY6G6D, LY96, MAL,
MAP3K7CL, MAS1, MBD3L1, MBOAT4, MC5R, MCTP1, MEIG1, MMP13, MRFAP1, MTUS1, MYH6, MYO1B, MYO7B, MYPN, NBEAL2, NFILZ, NKAPD1, NKX6-3, NLRC3, NLRP1, NLRP13, NOS1AP, NPC1L1, NPIPB8, NT5C1B,
NUDT18, NXF2B, NXPE1, OLAH, OR13G1, OR3A1, OR5B2, PCGF6, PDZD9, PEAK3, PER3, PHACTR3, PI16, PITX3, PLA2G1B, PLB1, PLG, PNLIPRP1, POLR2J, PPDPF, PRAP1, PRR4, PRSS54, PTK6, PTPMT1,
PTPN20, RAB11FIP1, RAD9B, RAG2, RAP1B, RASGEF1B, RCVRN, RHAG, RINT1, RLBP1, RNASE7, RPIA, RTL8C, SERINC4, SF3A1, SGK1, SIGLEC5, SKIC2, SLC10A5, SLC12A3, SLC1A7, SLC22A10, SLC22A14, SLC35F4, SLC39A5,
SLITRK5, SMIM43, SMPD1, SPATA4, SPINK9, SPRR2A, SUPT20HL1, TAL2, TCEAL5, TDO2, TEKT1, TEKT2, TF, TGM3, TMC2, TMEM121, TMEM123, TMEM176A, TMEM245, TMEM72, TMIGD2, TMPRSS7, TNFSF15, TPTE, TRIM47,
TSPO2, TUSC2, TXLNA, UBALD1, UGT1A7, USP5, VAV1, VSX2, VWA3A, WASHC2A, WDR89, ZAP70, ZFYVE19, ZNF662, ZNF705D, ZNF77
